Organism: Homo sapiens
Source: Enrichr library LINCS L1000 Chem Pert
Set type: genes differentially expressed after treatment with a drug or compound
Resource: https://clue.io/

Up-regulated or higher (39):
TPI1 IER3 IFNA14 PTMA NCR3 ARHGAP19 ZXDB TAPBPL MTMR7 PCMT1 ARHGAP22 MAP2K2 ESR1 KRT84 MEAK7 MPP3 NRG1 GNA11 ZXDC DDX31 CDK10 PPFIBP2 ZWILCH ZWINT CEP57
DUT EPHX2 PSG3 XK PPIA NRXN3 DLEC1 ZSWIM1 ECEL1 RABGAP1 MAGOHB PRPF18 CAST CLCNKB

Down-regulated or lower (19):
- APOC4 (apolipoprotein C4)
- BRCA2 (BRCA2 DNA repair associated)
- ZNF821 (zinc finger protein 821)
- NTRK2 (neurotrophic receptor tyrosine kinase 2)
- CHRNG (cholinergic receptor nicotinic gamma subunit)
- SEC22B (SEC22 homolog B, vesicle trafficking protein)
- ASH1L (ASH1 like histone lysine methyltransferase)
- ZNF83 (zinc finger protein 83)
- APOD (apolipoprotein D)
- TIMELESS (timeless circadian regulator)
- HADHA (hydroxyacyl-CoA dehydrogenase trifunctional multienzyme complex subunit alpha)
- SPP1 (secreted phosphoprotein 1)
- ASGR2 (asialoglycoprotein receptor 2)
- EEF1D (eukaryotic translation elongation factor 1 delta)
- RAB27A (RAB27A, member RAS oncogene family)
- CORO1A (coronin 1A)
- CDHR1 (cadherin related family member 1)
- DNAJC22 (DnaJ heat shock protein family (Hsp40) member C22)
- C6orf62 (chromosome 6 open reading frame 62)

Gene list: CPC012 MCF7 24H-BRD-K75329208-10.0
